# Esmolol (hydrochloride)_SNU-423

Organism: Homo sapiens
Source: Harmonizome dataset Tahoe Therapeutics Tahoe 100M Perturbation Atlas
Set type: drug perturbation
Association: gene-drug perturbation associations by differential expression of gene following drug perturbation
Measurement: gene expression by RNA-seq

Esmolol (hydrochloride) perturbation in SNU-423 cell line (Tahoe Therapeutics)

Increased expression (100):
FN1, FTH1, GLIS3, FNDC3B, COL6A3, PDE10A, FRMD4A, VCL, AKAP12, BICC1, C3, VCAN, VEGFA, CD44, MYH9, SMAD3, TANC2, IQCJ-SCHIP1, SFTPA2, TGFBI, TRIO, HLA-A, GRIN2A, HDAC9, AGAP1,
EDIL3, TNS3, MAGI2, LRRFIP1, EXT1, DST, ATXN1, ITGA3, NDRG1, GAPDH, IMMP2L, DCBLD2, MSN, BNIP3, SPARC, IGFBP3, RNF213, ABCA1, FLNB, KCNMA1, NHS, EGR1, TENT5A, DSCAM, NR3C1,
HLA-B, NAV1, KYNU, SLC38A2, LDHA, APLP2, HIVEP2, NABP1, GBE1, EPAS1, SEPTIN9, LOX, ZMIZ1, RBMS3, JMJD1C, ZSWIM6, VMP1, ZMYND8, PPARD, ZHX2, COL6A2, P4HB, SDK1, RPS2, MYOF,
SRRM2, EGFR, PALM2AKAP2, RAD51B, COL5A1, ARFGEF3, STC2, LOXL2, RPS6, LPP, PAPPA, ADAM12, ZBTB20, SPTBN1, PLOD2, HMGA2, ITPR3, TFPI, ETS1, LOC112694756, BRD2, MAML2, SHB, CITED2, GOLGB1

Decreased expression (100):
TMSB10 IER3 HSPA5 RPS24 VIM PTMA FTL NPM1 TOP2A KDM3A RPS27A TKT RPL35A RPL23 PNRC1 MATR3 CALM2 HNRNPU RPLP1 ANLN ITGB1 NAP1L1 UBC ERO1A AHNAK
TPT1 TXNRD1 TFG ARL6IP1 KIF4A NUCKS1 TMEM123 RPS23 HNRNPH1 SF3B2 ACSL3 YWHAZ RPL32 CENPF MARCHF6 RPL31 SLC25A36 HNRNPA2B1 HSPA9 SRGN MKI67 RBM39 AP3B1 ARFGEF2 GARS1
WTAP TPX2 PRKDC HSP90AA1 VPS26A RPLP2 ANXA2 NT5C2 MAP3K2 RPL4 HIF1A FXR1 LCORL PJA2 EPS8 TM4SF1 CALR SPAG9 RPL14 CALM1 CCT8 USP3 HMGB2 DEK RPL34
FMR1 NPR2 RPS5 YWHAB SEPTIN7 G3BP1 PRR11 ZFAND3 SMG1 MT2A COPB2 OLA1 HSP90B1 CKAP2 RPLP0 QKI UVRAG SEC11A CKAP5 CCT6A PSMD14 PDPK1 ZNF207 HSPD1 PKM
